# Genes Up-Regulated In Expression In The Heart Of Mice Inducibly Expressing Celf1 For 24 H GSE56185

Organism: Mus musculus
Source: Enrichr library HDSigDB Mouse 2021
Set type: gene signatures collected for Huntington's disease research
Resource: https://www.hdinhd.org/

Genes (968):
Aatf Abcc12 Abce1 Abracl Abraxas1 Acer3 Acot10 Actr2 Actr6 Acvr2a Adam10 Adam32 Ago3 Agps Agxt2 Akap14 Alcam Alg11 Alkbh8 Alpi Amer1 Anapc13 Anapc15-ps Anapc16 Angpt1
Ank1 Ankdd1b Ankrd12 Ankrd2 Anp32a Anp32b Anp32e Anxa5 Ap1s2 Ap3s1 Ap4e1 Api5 Apobec1 Apobec4 Apobr Apoo Apool Appl1 Arhgap12 Arhgap15 Arhgap19 Arhgap30 Arhgap5 Arid4b Arl5a
Arl6 Arl6ip1 Arl8b Armcx3 Arpp19 Arrdc3 Asb3 Ash1l Asph Aspm Aspn Atad1 Atad2 Atad5 Atg10 Atg3 Atm Atp11b Atp11c Atp2b1 Atp4b Atp6v1d Atp8b4 Atrx Aunip
Azi2 Bbs5 Bbx Bcap29 Bcas2 Bccip Bche Bcl2l10 Bclaf1 Bclaf3 Bdp1 Bet1 Bicd1 Bmpr1a Bnipl Bola3 Brcc3 Brix1 Brk1 Brms1l Brwd3 Btaf1 Btf3l4 C1galt1 Cacna1f
Cacng5 Cacybp Calhm5 Calm2 Capn7 Capza2 Carnmt1 Casp1 Casp12 Casp4 Casp8ap2 Cbx1 Cbx5 Ccar1 Ccdc17 Ccdc18 Ccdc186 Ccdc25 Ccdc39 Ccdc47 Ccdc50 Ccdc66 Ccdc69 Ccdc88a Ccdc93
Ccl22 Ccnc Ccne2 Ccng1 Ccno Ccr1 Ccr2 Cd163 Cd2ap Cd46 Cd63 Cdc27 Cdc73 Cdca8 Cdh10 Cdh11 Cdh19 Cdk11b Cdkl5 Cdv3 Cebpz Celf1 Cep70 Cep83 Cept1
Cert1 Cetn2 Cetn3 Cfap36 Cfdp1 Cfhr4 Cfl2 Chchd7 Chd5 Chgb Chit1 Chordc1 Chrnb2 Cimip2a Cldn1 Clgn Cmc1 Cmpk1 Cnep1r1 Cnfn Cnot6 Cnot7 Coa5 Cops2 Coq10b
Cox11 Cox20 Cpap Cplx1 Cpsf6 Creb1 Crebl2 Crebrf Crnkl1 Cryba1 Csde1 Csf3 Csnk1a1 Csnk1g3 Cspp1 Csrnp3 Ctr9 Cul3 Cul4b Cwc27 Cwf19l2 Cxcl11 Cybb Cycs Cyp39a1
Cyren Cyria Dapk2 Dctn5 Dcun1d1 Dcun1d5 Ddx3x Ddx4 Ddx52 Ddx60 Dek Dennd10 Denr Desi2 Dffa Dhx15 Dhx40 Dhx9 Diaph2 Dld Dlg3 Dmxl1 Dnaja1 Dnaja2 Dnajb4
Dnajb6 Dnajb9 Dnajc2 Dnajc24 Dnm1l Dnttip2 Dock2 Dpm1 Drap1 Drc8 Dsel Dusp9 Dync2h1 Dync2i1 Dynlt3 Dzip3 Eapp Ebag9 Echdc1 Edem3 Eea1 Eed Eef1e1 Egfr Eid3
Eif1ax Eif2ak2 Eif2s2 Eif3a Eif4e Eif5 Eif5b Elavl4 Ell2 Eloc Elovl3 Emc2 Emc7 Eny2 Eomes Epgn Epha8 Erbin Erlec1 Erlin1 Esf1 Esx1 Etaa1 Etf1 Etfrf1
Evi2 Evi5 Exoc5 Exosc9 Exph5 Ezh2 F8 F9 Fam111a Fam13b Fam32a Fam3c Fam76b Fancm Far1 Far2 Fastkd5 Fbxo11 Fbxo30 Fcf1 Fem1c Fgd4 Fgf17 Fkbp14 Fkbp3
Fkbp5 Fkbp7 Fmr1 Fnbp1l Fra10ac1 Frg1 Frmd3 Fundc2 Fzd3 Galnt14 Gan Gata1 Gcc2 Gdi2 Ghr Gin1 Gkap1 Glipr1l2 Gm773 Gmfb Gmnn Gmpr2 Gmps Gnai3 Gnao1
Gnaq Gng11 Gnl3 Gnpnat1 Golga7 Golm2 Gosr1 Gpalpp1 Gpatch11 Gpatch4 Gpbp1 Gpr156 Gpr34 Gpr61 Gpr87 Grsf1 Gtf2e2 Gtf3c6 Gtpbp4 Gtpbp8 Guf1 Gxylt1 Gykl1 Gypa Haao
Hacd2 Hapln2 Hat1 Haus2 Haus3 Haus6 Havcr2 Hax1 Hdac2 Hdgfl3 Hdx Heatr9 Hells Hesx1 Hhip Hif1an Hint3 Hirip3 Hltf Hmgb1 Hmgb3 Hmgn2 Hmgn5 Hnrnpa2b1 Hnrnpa3
Hnrnpd Hnrnpdl Hnrnph1 Hnrnph2 Hnrnph3 Hnrnpr Hnrnpu Hnrnpul2 Homer2 Hook3 Hsd17b12 Hsp90b1 Hspa4 Hspa5 Hspa9 Htatsf1 Hypk Ice2 Icos Idh1 Ier3ip1 Ift74 Ik Il13ra1 Il18
Il1rn Il2 Immp1l Impact Ipo7 Iqcb1 Isy1 Itgb3bp Itpr1 Iws1 Iyd Kbtbd3 Kbtbd8 Kcnj16 Kcnma1 Kcnt2 Kctd4 Kctd9 Kidins220 Kif5b Kin Kirrel2 Klhl28 Klhl6 Kpna3
Kpna4 Kras Krcc1 Krit1 Ksr2 L3mbtl1 Lamp2 Larp4 Las1l Lcp2 Lgals8 Lin7c Lin9 Lipa Lipf Liph Llph Lmod1 Lnpep Lpgat1 Lrif1 Lrrc19 Lrrc39 Lrrc66 Lrrcc1
Lrrd1 Lss LTO1 Luc7l3 Ly86 Ly96 Lypd6b Lyrm2 Lyrm7 Lysmd3 Lztfl1 Mad2l1 Magea6 Magoh Magt1 Mak Mak16 Maoa Map3k2 Map7d3 Mapk8 Mapre1 Marco Matr3 Mbd4
Mbip Mbtps2 Mcemp1 Mcts1 Mdm4 Mdn1 Me2 Med13 Medag Megf11 Met Metap2 Mettl14 Mettl18 Mettl5 Mga Mier1 Mitd1 Mkln1 Mkx Mllt10 Mmp8 Moap1 Mob4 Morf4l1
Mphosph10 Mphosph6 Mphosph8 Mr1 Mrc1 Mrpl1 Mrpl50 Mrpl9 Mrps18c Mrps23 Msh4 Msr1 Mtdh Mterf2 Mtf2 Mtif2 Mtpn Mtres1 Mtrf1l Muc19 Muc6 Myef2l Myoz1 Mysm1 Myt1l
N4bp2l2 Naa15 Naa16 Naa50 Nabp1 Nap1l1 Nasp Nat1 Nbeal1 Ncbp3 Nck1 Ndc80 Ndufa1 Ndufa12 Ndufa5 Ndufaf1 Ndufb3 Ndufs1 Ndufv2 Nedd8 Nell2 Nemf Neurod2 Nexn Nfat5
Nipa2 Nipal4 Nipbl Nkain2 Nkapd1 Nkiras1 Nmd3 Nol8 Nop58 Npm1 Nppa Nrip3 Nrsn2 Nsa2 Nsrp1 Nsun6 Nucb2 Nucks1 Nucleolin Nufip2 Nus1 Nxf7 Odad2 Odr4 Ofd1
Omd Omg Opcml Orc4 Osgepl1 Osgin2 Otor Otud6b Oxr1 Paf1 Pafah1b1 Pafah1b2 Paip1 Palb2 Pank3 Papolb Papolg Pcdha7 Pcf11 Pcgf3 Pcgf5 Pclo Pcm1 Pcmtd1 Pcna
Pcnp Pcyt1a Pdcd10 Pdcd5 Pde7a Pdia3 Pfdn2 Pfkp Phax Phex Phip Phospho2 Pign Pik3c2a Pik3c2g Pik3r1 Pik3r3 Pin4 Pip4k2a Pitpnb Pkd1l3 Pla2g2e Pla2g4a Plg Pls3
Pmm2 Pmp2 Pms1 Pnn Pnpt1 Polk Polr1f Polr2k Polr3g Polr3gl Pou2f3 Ppig Ppil3 Ppil4 Ppm1n Ppp1cb Ppp1r3a Ppp1r9a Ppp2r2a Ppp2r3c Ppp3cb Ppp3r1 Ppp4r3a Ppp4r3b Ppwd1
Prelid2 Primpol Prkci Prpf31 Prpf38b Prpf39 Prpf40a Prpf4b Prtn3 Psd2 Psip1 Psmb7 Ptchd1 Pten Ptges3 Ptgr2 Ptms Ptpn2 Ptpn4 Ptprc Pwwp3b Qrfpr Qtrt2 Rab11a Rab18
Rab1a Rab28 Rab8b Rabgap1l Rad50 Rala Ramacl Ranbp2 Rap1a Rasa1 Rassf9 Rbbp8 Rbis Rbm26 Rbm34 Rbmx2 Rc3h1 Rc3h2 Rdx Resf1 Rev3l Rexo2 Rfesd Rheb Rif1
Rimbp2 Rmi2 Rnasel Rnf103 Rnf139 Rnf146 Rnf168 Rnf2 Rngtt Rnpc3 Rock1 Rock2 Rp2 Rpl22 Rpl36al Rpl39l Rprd1a Rps6kb1 Rragb Rrbp1 Rrm2b Rsbn1 Rsrc2 Rtl1 Rtn4
Rufy2 Rwdd1 Ryr2 Ryr3 Samtor Sap30bp Sarnp Sclt1 Scoc Scrg1 Scrn3 Sec11a Sec14l4 Sec62 Sec63 Septin10 Septin11 Septin7 Serbp1 Serinc1 Set Sgcd Sh2d5 Sh3bgr Sh3yl1
Shld2 Sirt1 Skp1 Slc13a5 Slc22a8 Slc24a5 Slc25a18 Slc25a40 Slc2a6 Slc35a3 Slc4a1ap Slc6a12 Slc6a15 Slc6a19 Slco4a1 Slf1 Smarca1 Smarca2 Smarca5 Smarcad1 Smc2 Smc3 Smc4 Smc6 Smchd1
Smim19 Snap23 Snapc5 Snrnp27 Snrnp48 Snrpb2 Snrpd1 Snrpe Snx13 Socs4 Sos1 Spast Spcs2 Spcs3 Spopl Srek1 Srsf10 Srsf5 Ssb Ssx2ip St7l Stag1 Stag2 Stk38l Stk4
Strbp Strn3 Stt3a Styx Sub1 Sucla2 Sugt1 Sumo1 Sumo2 Suz12 Sycp2 Syncrip Taf1 Taf13 Taf15 Taf3 Taok1 Tas1r3 Tatdn1 Tbc1d8b Tbck Tbpl1 Tcea1 Tceal9 Tdp2
Tdrd12 Tecrl Tekt3 Tent2 Terb1 Terf1 Tert Tfrc Tgfbr1 Tgs1 Thoc1 Thoc2l Thoc7 Thumpd1 Tial1 Timmdc1 Tlr7 Tm2d1 Tma16 Tma7 Tmem126b Tmem161b Tmem168 Tmem200a Tmem209
Tmem236 Tmem45a Tmem70 Tmem74 Tmem87b Tmprss5 Tmx3 Tmx4 Tnfrsf11b Tnfrsf4 Top1 Top2b Topors Tpr Tprkb Trappc2b Trappc6b Trim13 Trim44 Trim59 Trim63 Trip13 Trit1 Trmt10c Trnt1
Trpm7 Tsr1 Ttbk2 Ttc1 Ttc14 Tut4 Txlng Txndc9 Txnl1 Txnl4b Uba3 Uba6 Ube2d3 Ube2g1 Ube2k Ube2n Ube2q2 Ube2u Ube2v2 Ube2w Ube3a Ublcp1 Ubxn2a Ubxn4 Uchl3
Uchl5 Ufl1 Ufm1 Ugp2 Ugt1a5 Unc5cl Upf2 Upf3b Uqcrb Urm1 Usp14 Usp37 Usp47 Usp7 Usp9x Usp9y Utp18 Uvssa Vamp4 Vbp1 Vcpip1 Vcpkmt Vps13a Vps35 Vps45
Vsig4 Vstm2a Wapl Washc4 Wbp4 Wdr20 Wdr44 Wdsub1 Wwp1 Xcr1 Xirp2 Xkrx Xpa Xpo1 Xrcc4 Xrn1 Yes1 Yipf4 Yipf6 Yme1l1 Ythdc1 Ywhah Zbtb41 Zc3h13 Zc3h15
Zc3h8 Zcchc13 Zcchc7 Zcchc8 Zdhhc13 Zdhhc20 Zfc3h1 Zfp37 Zfp82 Zfx Zhx1 Zmat2 Zmpste24 Zmym5 Zmynd12 Znhit6 Zranb2 Zup1

Study: GSE56185
